Gene list: BRD-K72549552
Species: Homo sapiens
Database: Harmonizome dataset LINCS L1000 CMAP Chemical Perturbation Consensus Signatures
Set type: small molecule perturbation
Association: gene-small molecule associations by differential expression of gene following small molecule perturbation
Measurement: gene expression by L1000 assay

Increased expression (147):
- SEH1L (SEH1 like nucleoporin)
- NEAT1 (nuclear paraspeckle assembly transcript 1)
- DMC1 (DNA meiotic recombinase 1)
- CCDC90B (coiled-coil domain containing 90B)
- IER3 (immediate early response 3)
- PGGHG (protein-glucosylgalactosylhydroxylysine glucosidase)
- MYC (MYC proto-oncogene, bHLH transcription factor)
- GSDME (gasdermin E)
- SLC25A32 (solute carrier family 25 member 32)
- MARCKS (myristoylated alanine rich protein kinase C substrate)
- DMAC2L (distal membrane arm assembly component 2 like)
- S100A2 (S100 calcium binding protein A2)
- SMYD2 (SET and MYND domain containing 2)
- SGCE (sarcoglycan epsilon)
- RAB28 (RAB28, member RAS oncogene family)
- TSPAN3 (tetraspanin 3)
- MGAT2 (alpha-1,6-mannosyl-glycoprotein 2-beta-N-acetylglucosaminyltransferase)
- ANXA3 (annexin A3)
- BBIP1 (BBSome interacting protein 1)
- UBASH3A (ubiquitin associated and SH3 domain containing A)
- BCAT1 (branched chain amino acid transaminase 1)
- SNRPB2 (small nuclear ribonucleoprotein polypeptide B2)
- ACTB (actin beta)
- NTAQ1 (N-terminal glutamine amidase 1)
- RTRAF (RNA transcription, translation and transport factor)
- ARRB1 (arrestin beta 1)
- FHL2 (four and a half LIM domains 2)
- HPRT1 (hypoxanthine phosphoribosyltransferase 1)
- SLC30A9 (solute carrier family 30 member 9)
- ENC1 (ectodermal-neural cortex 1)
- PRKRA (protein activator of interferon induced protein kinase EIF2AK2)
- UBE2K (ubiquitin conjugating enzyme E2 K)
- MTMR2 (myotubularin related protein 2)
- SPIN1 (spindlin 1)
- ARAP3 (ArfGAP with RhoGAP domain, ankyrin repeat and PH domain 3)
- WDR43 (WD repeat domain 43)
- RMDN1 (regulator of microtubule dynamics 1)
- SLC4A7 (solute carrier family 4 member 7)
- VGLL3 (vestigial like family member 3)
- SLC41A3 (solute carrier family 41 member 3)
- GPALPP1 (GPALPP motifs containing 1)
- HDGFL3 (HDGF like 3)
- TBXAS1 (thromboxane A synthase 1)
- NOAZFP (nucleolar atypical zinc finger)
- CASP8 (caspase 8)
- S1PR1 (sphingosine-1-phosphate receptor 1)
- JRKL (JRK like)
- SCCPDH (saccharopine dehydrogenase (putative))
- PDGFA (platelet derived growth factor subunit A)
- CNIH3 (cornichon family AMPA receptor auxiliary protein 3)
- TM4SF1 (transmembrane 4 L six family member 1)
- KCNK1 (potassium two pore domain channel subfamily K member 1)
- C1orf56 (chromosome 1 open reading frame 56)
- SLC29A2 (solute carrier family 29 member 2)
- RAP1A (RAP1A, member of RAS oncogene family)
- DNAJB5 (DnaJ heat shock protein family (Hsp40) member B5)
- NARS2 (asparaginyl-tRNA synthetase 2, mitochondrial)
- TRIP10 (thyroid hormone receptor interactor 10)
- TBC1D2 (TBC1 domain family member 2)
- PRELID3A (PRELI domain containing 3A)
- SUCLA2 (succinate-CoA ligase ADP-forming subunit beta)
- CD55 (CD55 molecule (Cromer blood group))
- SULT1C2 (sulfotransferase family 1C member 2)
- INKA2 (inka box actin regulator 2)
- FAS (Fas cell surface death receptor)
- B4GALT6 (beta-1,4-galactosyltransferase 6)
- RRAS2 (RAS related 2)
- ZNF706 (zinc finger protein 706)
- PTBP2 (polypyrimidine tract binding protein 2)
- IL36A (interleukin 36 alpha)
- L2HGDH (L-2-hydroxyglutarate dehydrogenase)
- RPS27L (ribosomal protein S27 like)
- LZTS3 (leucine zipper tumor suppressor family member 3)
- SPTBN1 (spectrin beta, non-erythrocytic 1)
- PPA1 (inorganic pyrophosphatase 1)
- ADAM17 (ADAM metallopeptidase domain 17)
- PDXK (pyridoxal kinase)
- NEDD9 (neural precursor cell expressed, developmentally down-regulated 9)
- TSEN2 (tRNA splicing endonuclease subunit 2)
- AP1S2 (adaptor related protein complex 1 subunit sigma 2)
- CAPZA1 (capping actin protein of muscle Z-line subunit alpha 1)
- SMAD4 (SMAD family member 4)
- FABP4 (fatty acid binding protein 4)
- CTNNAL1 (catenin alpha like 1)
- TTC9 (tetratricopeptide repeat domain 9)
- MED28 (mediator complex subunit 28)
- UBE2E1 (ubiquitin conjugating enzyme E2 E1)
- ATP5PB (ATP synthase peripheral stalk-membrane subunit b)
- LDLR (low density lipoprotein receptor)
- SMAD7 (SMAD family member 7)
- PIK3C2A (phosphatidylinositol-4-phosphate 3-kinase catalytic subunit type 2 alpha)
- ANKRD1 (ankyrin repeat domain 1)
- PEA15 (proliferation and apoptosis adaptor protein 15)
- CYREN (cell cycle regulator of NHEJ)
- GLTP (glycolipid transfer protein)
- RIOX2 (ribosomal oxygenase 2)
- BMAL2 (basic helix-loop-helix ARNT like 2)
- BICD1 (BICD cargo adaptor 1)
- SOS2 (SOS Ras/Rho guanine nucleotide exchange factor 2)
- TMEFF1 (transmembrane protein with EGF like and two follistatin like domains 1)
- ALPP (alkaline phosphatase, placental)
- MEX3C (mex-3 RNA binding family member C)
- SERPINE1 (serpin family E member 1)
- FNDC3A (fibronectin type III domain containing 3A)
- IBA57 (iron-sulfur cluster assembly factor IBA57)
- IVNS1ABP (influenza virus NS1A binding protein)
- TSR1 (TSR1 ribosome maturation factor)
- CEACAM5 (CEA cell adhesion molecule 5)
- TNFRSF14 (TNF receptor superfamily member 14)
- FAM216A (family with sequence similarity 216 member A)
- CTBP1 (C-terminal binding protein 1)
- HTRA2 (HtrA serine peptidase 2)
- TGM1 (transglutaminase 1)
- WARS2 (tryptophanyl tRNA synthetase 2, mitochondrial)
- IGF1R (insulin like growth factor 1 receptor)
- DSG3 (desmoglein 3)
- IPO5 (importin 5)
- THOC7 (THO complex subunit 7)
- NAMPT (nicotinamide phosphoribosyltransferase)
- LAMB3 (laminin subunit beta 3)
- LYPLA1 (lysophospholipase 1)
- PIEZO2 (piezo type mechanosensitive ion channel component 2)
- MAP2 (microtubule associated protein 2)
- DARS1 (aspartyl-tRNA synthetase 1)
- TCP11L1 (t-complex 11 like 1)
- GLS (glutaminase)
- TIMM9 (translocase of inner mitochondrial membrane 9)
- AGFG1 (ArfGAP with FG repeats 1)
- RBBP9 (RB binding protein 9, serine hydrolase)
- MAP4K5 (mitogen-activated protein kinase kinase kinase kinase 5)
- MINDY3 (MINDY lysine 48 deubiquitinase 3)
- SRR (serine racemase)
- NPR3 (natriuretic peptide receptor 3)
- DNAAF2 (dynein axonemal assembly factor 2)
- MOCS1 (molybdenum cofactor synthesis 1)
- CHD1 (chromodomain helicase DNA binding protein 1)
- HIKESHI (heat shock protein nuclear import factor hikeshi)
- RBM3 (RNA binding motif protein 3)
- CETN3 (centrin 3)
- CORO2A (coronin 2A)
- HNRNPA3 (heterogeneous nuclear ribonucleoprotein A3)
- NRAS (NRAS proto-oncogene, GTPase)
- AHR (aryl hydrocarbon receptor)
- CATSPERZ (catsper channel auxiliary subunit zeta)
- SNRPE (small nuclear ribonucleoprotein polypeptide E)
- PFAS (phosphoribosylformylglycinamidine synthase)
- ROBO3 (roundabout guidance receptor 3)

Decreased expression (226):
TERF2IP, WRAP53, GALNS, KIF4A, RANBP10, MYL1, CCL5, ZNF507, CDCA8, MRNIP, ERCC3, CRKL, CCNF, SAFB2, NALF2, CHMP1A, HEXIM1, ARHGAP25, RNF40, PSMD3, GAK, RFWD3, CNOT1, SMAD5-AS1, TRANK1,
IL10RA, TFIP11, MED9, ADTRP, POLR2A, OR7E24, KLHDC10, PRPF6, DSCR4, G6PC2, LUZP4, ZC3HAV1, BLM, USP47, DDX24, TTC21B, UBE2O, BANP, OAZ2, PPP6R3, IK, INTS15, FAXDC2, VCPIP1, ATP5F1B,
NEMP1, SOSTDC1, TMBIM6, VPS33B, KLHL18, SF3B3, ECE2, ERCC6L, ZW10, DNAI4, BAZ1B, DNAH9, ELOA, ZNF174, HAUS5, ZNF280A, TMEM51, RNF123, GALR3, FAM120C, KIF20B, MAPK1, PPP2R5D, TARP, GCC1,
TUBGCP2, CCR4, CSNK2A2, ANKMY2, CHST10, DCAF11, CHIA, INTS5, TRIM52, DGKG, ZER1, NFS1, DDX27, TYW1, POLR2C, UBE2L3, PHKA2, SLC61A1, CDC34, KCTD2, YWHAH-AS1, RSPH14, BTRC, CNR2, CHD8,
SLC6A8, CCDC81, CDK11A, SETD2, NUP214, ZFP36L2, BSCL2, RAB26, RHD, TPD52L2, PGAP3, ZNF671, MKRN1, GRIN2C, CLSTN1, USP18, IFNA14, KPNA6, GON4L, DHTKD1, NOSIP, CNP, ZBTB24, DCLK2, NXF1,
CTDP1, CCR2, FGFR3, CTAGE1, ASCC2, FLRT1, SUGP1, ECHDC2, DHX16, NSF, RETREG3, PARP12, PPP1R7, MFN2, RALGAPB, PSMD1, IFT122, TENT5C, RPA2, RECQL4, TTI2, FTSJ3, SLC9A1, ZNF394, CRAT,
PARP16, RHPN1-AS1, CTSW, CRHR1, EFHC2, CCDC88A, EIF2AK2, RNASEL, DCTN5, CENPA, DNAI2, M6PR, NEK2, C1orf35, PRKRIP1, ICMT, MAGEB2, AP3M2, NCAPH, DHX8, RHCE, HOXC11, IFNA16, GZMK, RNF41,
CAMK2B, KIRREL1, PSMC1, NEU3, LYST, RIC8B, ATP6V0A1, CEP104, MYD88, GAL, ACTL8, DLG3, RBM14, NPRL3, ATG4A, NUMA1, TOP3B, ASB4, COX8A, TRPA1, ZNF34, NECAP2, NCAM1, SGTA, MCM3AP,
CYSLTR2, SMG8, POLDIP3, CBX7, HNRNPM, TRAFD1, CASP9, DYNLRB1, DNAH6, FIG4, KCNN3, QSOX1, CIITA, TAX1BP1, SNX6, AHSA1, PYHIN1, ATP6V1E1, KIF20A, PLEKHA8P1, CYLC1, SP140L, CHCHD7, FAM90A1, BTD,
GINS3
